Gene set: K562 AVAGACESTAT 1ΜM 24H
Species: Homo sapiens
Database: Enrichr library Sciplex Drug Perturbation Signatures 2025
Set type: genes differentially expressed after treatment with a drug or compound
Resource: https://jaspar.elixir.no/

Up-regulated or higher (499):
EIF3A, CDC42EP4, HIPK2, TMEM63A, ZFYVE16, CCDC18, STEAP1B, WSB2, ZNF800, BMAL2, P4HA1, FDPS, SYNGAP1, SET, PIGB, PDCD11, UTP4, DCTN4, ATP13A1, EP300, EPB41L2, PRPF40B, CHD1, CREB1, SBNO1,
PTPN7, CLSTN1, RAD51B, CAPZB, RPS6, XPO5, IKZF1, WDR82, HNRNPA1, INO80, RPS23, TRA2A, LYL1, LSM14A, THADA, CMBL, CSNK1A1, PPP1R14C, CENPB, SMC4, RPL23A, TAC4, HINT1, UIMC1, ATP2B1,
PRKAR2A, DLGAP3, CLASRP, C2CD2, TAF12, WDR4, SNX6, PPM1E, ASH1L, TUBA1B, SORBS1, ATP5PB, RSPRY1, ALDH1A2, PTPN12, GSE1, CRTC1, RPL14, SFXN1, RPRD1A, FNBP1, PGPEP1, SOS1, CHD4, RANBP10,
PKN1, SMIM44, LCLAT1, SHQ1, DNM1L, FTL, BSG, WWC2, SMARCC1, MTERF1, TRIM33, ADGRE5, PRKD2, ZNF440, MARCHF3, CAVIN1, VPS13B, PLOD3, NIPBL, NUDT3, FANCI, HNRNPF, PLIN3, BTBD7, FAM20B,
NSD2, PPARGC1B, ATP7B, PCM1, POTEF, CARD11, TENM1, AP1S2, CALU, DLGAP5, PUM1, VIRMA, KIF2A, NFRKB, LRIF1, NSA2, ARB2A, OGA, PRRC2C, RIPOR3, XPO1, TBCK, PSMB3, MLLT1, VIM,
MUSK, TAF1, PIP4K2A, CFDP1, KPNA3, LARS1, AGO3, TNRC18, MRPS5, RSKR, SGPP1, HERC2, TESK2, SEM1, ADAMTS14, FARS2, THRB, PTP4A3, SARS2, WWP2, DEK, ATXN2L, HIRA, HS3ST3A1, NIPAL3,
POC1B, ADD3, KNTC1, HNRNPA3, ATG10, HS2ST1, UQCRH, CCNF, ANP32A, MCM7, LARP4B, TSC22D4, IQGAP2, UBAP2, RSU1, BCR, TC2N, STK40, IPO9, GRB10, YBX3, DENND1A, LACTB2, RBM15, PDCD6IP,
RPL32, CDH12, EDF1, SON, GPATCH8, RSL1D1, BCAP31, RABGAP1L, NGLY1, CLNS1A, BDP1, SKIC3, P4HB, ANO10, HSP90AA1, RPS28, SORCS1, HERC1, FUCA2, USP14, RDH11, FNBP4, FAM117A, NDUFV1, KDM7A,
FAM184A, SDC3, NCOA6, TPM3, VWA8, QSER1, STXBP3, BLM, PDLIM5, EMC1, TXNIP, DCAF16, USP36, ATP6V0A1, MAPKAPK2, PRPF40A, PHF19, NUCB2, GLO1, SLC25A17, PSMB1, CLEC16A, RRP36, MYO1F, DNPEP,
DENND6A, IARS2, VPS13D, TUSC3, PPM1K, ZDHHC14, CDYL, POGZ, SIPA1L1, RPL19, MCM3, CDKAL1, RERE, POLR2D, ABCA3, WT1, NCAPG2, RAP1A, RCC2, CD81, STK10, IMMP2L, THOC2, EIF4G2, TMEM245,
METTL21A, ZHX1, CALN1, B2M, PSMF1, RPL13A, NUCB1, B4GALT2, LYPLA1, SLC38A1, MARK2, SDCCAG8, COG5, SLC38A2, RSRP1, NSRP1, TAMM41, CCND3, MRPS18A, LMAN1, IGF2R, EMP3, ATP6V0B, LDLR, DAZAP2,
ZNRF1, POLA1, MFSD12, TASOR2, ODR4, KANSL2, SSBP2, RTCB, PSMB7, ENOSF1, H1-2, ZNF678, NT5DC3, ARHGEF12, NAP1L1, MAP2K5, RYR1, SNRPC, LBR, DRC8, CTSS, PA2G4, ENO1, CHSY1, EXOC3L2,
TYW1B, ZNF586, CEP20, ECI1, PCBP2, VASP, TEAD4, AFF4, HSD17B4, GLG1, ADGRB3, ANO6, CTCF, XRCC5, SIN3A, FADS2, PRKRIP1, TNIK, CD53, GRAMD1A, TAPBP, MACO1, YIF1B, GABRG3, MAPK8IP3,
UBR3, SLC39A7, PSMD1, NALF1, PCF11, HSPA4, PPIB, RBMX, CNTNAP2, RRM2, ATP5PO, MYO19, MAST2, DNAJC10, COX7A2, TSC22D2, RSF1, SPC24, ANKLE2, LMBR1, KCNQ5, KPNB1, PTPN11, ZBTB20, PRR14L,
EXOC4, NVL, UBR4, PSMD8, ATP11C, SNU13, ARID2, SLC25A1, CDR2, RNF217, OS9, VKORC1L1, CCT7, TMEM87B, EIF2AK2, RAB40C, RPS8, SMAP2, RTN4, AURKAIP1, HMGA1, PLAGL1, AK6, GTF2IRD1, PDS5B,
TMCO1, CELF1, CBL, SNAP29, CDIN1, KANSL1, HYCC1, CANX, LUC7L, FANCA, PLEC, FAM78A, ZNF496, RPL11, NR6A1, ATG5, CTBP2, TNFRSF1B, FBXL18, CCNG1, PPP1CB, KCNAB2, ATF6, POU6F2, KIF13A,
KLHL20, PPA2, RAB6A, KMT2A, SACK1D, USP34, MORN4, DNAJB14, RPS3A, CEP57, SFMBT2, FSCN1, PIK3R1, EIF3I, TPM4, PMM2, ERBIN, NETO2, DDX49, CHKA, STRBP, PRSS21, MYL12A, PRKDC, COX6B1,
LRRFIP1, MZT2A, NAV1, GAPDH, NUCKS1, SERBP1, LYAR, STXBP5, RBL1, UNC5B, LPAR5, PIK3C3, RNF145, TOMM6, PHIP, LPIN2, ZNF3, SPAG9, POLK, PRCP, RBM39, LAPTM4B, SCD, KREMEN1, EEF2,
ABL2, NPLOC4, RLF, ANLN, CDC42BPA, WNK1, TCF25, TTC28, DIMT1, RNF111, TNFRSF10A, PLOD1, KYAT3, ZCCHC7, RPTOR, CCNT1, MACROH2A1, ZFC3H1, PTGES3, ARF1, ZKSCAN1, TYMS, UVRAG, NFATC3, MIMS1,
CALR, MTHFD1L, ANXA11, SORT1, PCNT, TNPO3, NUP153, GTF2I, TTF1, CENPK, CTCFL, ZUP1, WWOX, SAPCD2, NR2C2, MTDH, DOCK9, RRP12, BICD1, BTF3L4, PPFIA1, CIZ1, TRNAU1AP, POLE2

Down-regulated or lower (499):
AAK1, AARS1, ABCA7, ABHD18, ACAP2, ACSM3, ADAM17, ADAT2, ADGRE2, ADGRV1, AFF1, AFG2A, AGL, AGO2, AHCYL1, AKIRIN2, ANK1, ANKRD11, ANKRD28, ANXA7, APTX, ARFGEF2, ARHGAP18, ARHGAP6, ARIH1,
ARL15, ASAP1, ASXL1, ATG7, ATXN10, ATXN2, AUNIP, B3GALNT2, B4GALT5, BACH2, BAZ1B, BAZ2B, BBX, BCAS3, BCCIP, BCL2L13, BCOR, BIRC6, BLTP3B, BRAF, BRD4, BTNL9, CA8, CAB39, CADM2,
CAPRIN1, CARHSP1, CARM1, CARS1, CASS4, CC2D1A, CCAR1, CCDC57, CCNY, CCT6A, CD2AP, CDC14A, CDC45, CDCA8, CDK12, CDK19, CELF2, CENPC, CENPE, CEP192, CERS6, CERT1, CFAP161, CHML, CHPT1,
CLASP1, CLASP2, CLIP1, CNOT1, CNOT4, COA7, COASY, CORO1C, CPED1, CR1L, CRADD, CREB3L2, CRK, CSDE1, CSNK1D, CSNK2A2, CTNNA1, CTNNBIP1, CUL1, CUX1, CYB561, CYSTM1, DAPK1, DARS1, DCAF6,
DDX10, DDX42, DDX46, DENND4A, DGKH, DHX15, DHX29, DIAPH1, DIP2B, DIS3L2, DLG1, DMD, DNAJC1, DNAJC11, DNAJC6, DNASE1, DNM2, DNMT1, DNMT3B, DSTYK, ECD, EIF1, EIF2A, EIF4G3, EIF5,
ELAPOR2, ELP4, EPB41, EPS15, ERI3, ERP44, ESCO1, ETNK1, ETV6, EVL, FAF1, FAM168A, FAM193A, FAM241A, FANCM, FASTKD1, FAT1, FBXL13, FBXL20, FBXO17, FBXO34, FBXW7, FER, FGF13, FHIT,
FLNA, FNDC3A, FOXK2, FOXP1, FTH1, FTO, FUBP3, G3BP2, GAB2, GATA2, GATAD2A, GDI2, GDNF, GFPT1, GGNBP2, GMPS, GNAQ, GNL2, GPAT3, GSK3B, GTF2E2, H2AC6, HAUS6, HBG2, HCFC1,
HEATR1, HEATR5A, HECTD1, HECTD4, HIP1, HM13, HMGB1, HNRNPR, HOMER1, HP1BP3, HPCAL1, HSP90B1, HSPA5, HYOU1, INTS6, INTS7, IP6K2, IPO7, IQGAP1, ITFG1, ITGB5, ITPR1, JAK1, JARID2, JMJD1C,
KDM2A, KDM5A, KDM5B, KIF16B, KIF20B, KIF2C, KIF5B, KLHDC10, KNL1, KRT18, KSR1, LATS1, LIMS1, LMBRD1, LOC112694756, LONP1, LPIN1, LRP12, LRRFIP2, LSM12, LTBP1, LYN, MAP3K2, MAP4, MAP4K3,
MARCHF8, MARK4, MBD4, MBD5, MBNL1, MBTD1, MCEE, MCPH1, MCU, MCUR1, MDH2, MED13L, MED4, METTL8, MFSD11, MICU1, MKLN1, MMS22L, MOB3A, MON2, MRTFA, MTHFR, MTMR14, MTOR, MTR,
MYO18B, MYO1D, MYO1E, NAP1L4, NCOA2, NCOA3, NCOA4, NCOA7, NCR3LG1, NEK7, NFIA, NIBAN1, NOL10, NPAT, NPRL3, NRIP1, NSMAF, NUP58, OLA1, ORC4, OSBPL3, OSBPL8, OSBPL9, P2RX1, PACSIN2,
PAICS, PARN, PAXBP1, PCDH9, PCSK7, PDE3B, PDE8A, PDIA4, PDS5A, PEX26, PFDN1, PFKFB3, PHB1, PHF14, PHF21A, PIF1, PIK3CB, PKM, PKN2, PLCB1, PLCL1, PLEKHM2, PNPLA8, POU2F1, PPARD,
PPIG, PPM1D, PPP1R12A, PPP1R12B, PPP2R5C, PPP2R5E, PPP4R1, PPP6R2, PPP6R3, PRAME, PRDX5, PRKCA, PRKCB, PSMC2, PSMD12, PSMD2, PSMD5, PSME4, PSPH, PTK2, PTPN2, PXDN, QKI, QRICH1, RAB7A,
RALY, RAPGEF2, RB1CC1, RBFOX2, RBM26, RCOR1, REEP3, RELN, REST, RFWD3, RFX2, RFX7, RHOA, RHOH, RIMKLB, RNF169, RNF216, RNF4, ROCK2, RORA, RPAP2, RPL15, RPL28, RPS19, RPS27A,
RPS7, RREB1, RRP7A, RTF1, RUNX1, RUVBL1, SACK1H, SAMD4A, SAR1B, SBF2, SCAF4, SCAF8, SCAND3, SCAP, SCFD2, SCLT1, SEC14L1, SEC24D, SEC31A, SEC63, SEL1L3, SEMA3A, SEPTIN9, SETDB1, SFXN5,
SGMS1, SHPRH, SIK2, SIL1, SINHCAF, SLC25A16, SLC25A21, SLC25A42, SLC25A43, SLC2A3, SLC30A6, SLC31A1, SLC7A11, SLC7A6, SLMAP, SMAD3, SMARCA2, SMCHD1, SMG1, SMIM14, SMPD4, SMURF1, SMYD3, SND1, SNX13,
SNX4, SPAST, SPATA17, SPATS2, SPRED2, SPTLC2, SREBF1, SRSF10, SSBP3, ST3GAL3, STAU1, STRN3, SYMPK, TAF15, TAF3, TANK, TAOK3, TBC1D14, TBC1D5, TBL1X, TBL1XR1, TES, TET3, TFRC, TGFB1,
TGOLN2, TIMM23, TIMP1, TLN1, TMC6, TMEM131, TMEM131L, TMEM181, TMEM33, TMEM39B, TMEM87A, TMOD3, TNKS2, TNPO1, TNRC6B, TOM1L1, TOP1, TOP2A, TP53BP1, TPGS2, TRAPPC8, TRAPPC9, TRIM24, TRIM27, TRIM56,
TRPS1, TRRAP, TTC3, TTC7B, TTF2, TYW1, UBA6, UBE2K, UBE2O, UBR1, UBTF, USP15, USP48, USP6NL, UTRN, UXS1, VCL, VDAC3, VOPP1, VPS13C, VPS53, VRK2, WARS2, WDFY2, WDR33,
WDR45, WDR7, WRN, XPR1, YTHDC2, YY1AP1, ZC3H12C, ZDHHC17, ZDHHC20, ZFAND3, ZFPM2, ZFR, ZMYND8, ZNF106, ZNF121, ZNF175, ZNF195, ZNF280D, ZNF292, ZNF407, ZNF621, ZNF83, ZSWIM6, ZZZ3
